Gene set: CPC020 PC3 24H-BRD-A67605442-10.0
Species: Homo sapiens
Database: Enrichr library LINCS L1000 Chem Pert
Set type: genes differentially expressed after treatment with a drug or compound
Resource: https://clue.io/

Up-regulated or higher (47):
- NARS1 (asparaginyl-tRNA synthetase 1)
- LAMC3 (laminin subunit gamma 3)
- PNLIPRP2 (pancreatic lipase related protein 2 (gene/pseudogene))
- NR0B2 (nuclear receptor subfamily 0 group B member 2)
- ASH1L (ASH1 like histone lysine methyltransferase)
- GAR1 (GAR1 ribonucleoprotein)
- PMP22 (peripheral myelin protein 22)
- ASCL1 (achaete-scute family bHLH transcription factor 1)
- ELK4 (ETS transcription factor ELK4)
- NR2F6 (nuclear receptor subfamily 2 group F member 6)
- ARL6IP1 (ARL6 interacting reticulophagy regulator 1)
- ADGRV1 (adhesion G protein-coupled receptor V1)
- BRCA2 (BRCA2 DNA repair associated)
- XK (X-linked Kx blood group antigen, Kell and VPS13A binding protein)
- ITGB3 (integrin subunit beta 3)
- EPB41L1 (erythrocyte membrane protein band 4.1 like 1)
- ADAM18 (ADAM metallopeptidase domain 18)
- RINT1 (RAD50 interactor 1)
- SOX4 (SRY-box transcription factor 4)
- ASGR2 (asialoglycoprotein receptor 2)
- FBXW10B (F-box and WD repeat domain containing 10B)
- MTMR7 (myotubularin related protein 7)
- ARHGEF17 (Rho guanine nucleotide exchange factor 17)
- ABCA1 (ATP binding cassette subfamily A member 1)
- ST3GAL6 (ST3 beta-galactoside alpha-2,3-sialyltransferase 6)
- PMPCA (peptidase, mitochondrial processing subunit alpha)
- DYRK1B (dual specificity tyrosine phosphorylation regulated kinase 1B)
- VIPAS39 (VPS33B interacting protein, apical-basolateral polarity regulator, spe-39 homolog)
- HCG4B (HLA complex group 4B)
- CCDC15 (coiled-coil domain containing 15)
- CEP135 (centrosomal protein 135)
- CALCRL (calcitonin receptor like receptor)
- APOC4 (apolipoprotein C4)
- FZD10 (frizzled class receptor 10)
- ITM2B (integral membrane protein 2B)
- DSP (desmoplakin)
- HSD17B14 (hydroxysteroid 17-beta dehydrogenase 14)
- EPS15 (epidermal growth factor receptor pathway substrate 15)
- NPBWR2 (neuropeptides B and W receptor 2)
- GNG5 (G protein subunit gamma 5)
- IGF2R (insulin like growth factor 2 receptor)
- NR0B1 (nuclear receptor subfamily 0 group B member 1)
- EPS8 (EGFR pathway substrate 8, signaling adaptor)
- RASGRF1 (Ras protein specific guanine nucleotide releasing factor 1)
- OCRL (OCRL inositol polyphosphate-5-phosphatase)
- ATP5ME (ATP synthase membrane subunit e)
- LILRB3 (leukocyte immunoglobulin like receptor B3)

Down-regulated or lower (37):
CLU, RTRAF, CEP68, PLPP3, CCNC, RAB11B, CDH3, C3, CCL18, MEAK7, ANKRD12, CRCT1, PIK3C2B, ARID4B, MIA2, MRPS2, FZD7, PPP2R5B, ATP6V0B, PRKACA, ATP12A, PLEKHH3, DNAJC15, ENSA, STX4,
JPT2, USP7, ABHD17A, ATP6V1A, DTX2, GMDS, CLCN3, GATA2, RIPOR1, CCL5, ACOT7, ARHGEF10
